Set: CRCGN013_HEPG2_24H:G10
Species: Homo sapiens
Database: Harmonizome dataset Carcinogenome Chemical Perturbation Carcinogenicity Signatures
Description: sodium-nitrite 5.12 um perturbation at 24 h in HEPG2 (Carcinogenome)
Set type: small molecule perturbation
Association: gene-small molecule perturbation associations by differential expression of gene following small molecule perturbation
Measurement: gene expression by L1000 assay

Increased expression (28):
SQOR, NUDT9, LCN2, ANO1, UBQLN2, MLLT11, LOC122526780, GNAI1, SNAP25, PRKCQ, PHKA1, RRAGA, TIAM1, SSBP2, CCNF, TCFL5, IKBKE, CDC73, NOSIP, COG4, WDTC1, JADE2, RPH3A, TBPL1, ACTN2,
MCM3, AGL, PKNOX2

Decreased expression (22):
- ST6GALNAC2 (ST6 N-acetylgalactosaminide alpha-2,6-sialyltransferase 2)
- SLC35F2 (solute carrier family 35 member F2)
- SNX6 (sorting nexin 6)
- CNDP2 (carnosine dipeptidase 2)
- PCNA (proliferating cell nuclear antigen)
- LDHD (lactate dehydrogenase D)
- MAP7 (microtubule associated protein 7)
- TARBP1 (tRNA guanosine 2 -O-methyltransferase TARBP1)
- CASP3 (caspase 3)
- DHRS7 (dehydrogenase/reductase 7)
- PLEKHJ1 (pleckstrin homology domain containing J1)
- WDR7 (WD repeat domain 7)
- SLC2A6 (solute carrier family 2 member 6)
- NR2F6 (nuclear receptor subfamily 2 group F member 6)
- TXNDC9 (thioredoxin domain containing 9)
- FBXL12 (F-box and leucine rich repeat protein 12)
- RIPK1 (receptor interacting serine/threonine kinase 1)
- ACLY (ATP citrate lyase)
- NT5DC2 (5'-nucleotidase domain containing 2)
- TSPAN1 (tetraspanin 1)
- ZNRF2 (zinc and ring finger 2)
- STK25 (serine/threonine kinase 25)
